BRD-K00337317_NU-7441_HS578T_24_h_3.33_um
Homo sapiens, Harmonizome dataset LINCS L1000 CMAP Signatures of Differentially Expressed Genes for Small Molecules

Set type: small molecule perturbation
Association: gene-small molecule associations by differential expression of gene following small molecule perturbation
Measurement: gene expression by L1000 assay

Increased expression (41):
1060P11.3 ACKR3 ADH1B AKR1C1 AKR1C2 AKR1C3 ASCL1 ASPN BST2 CCDC85B CDC14B CHI3L1 CITED2 CLEC2B DHCR24 ETV1 FABP4 FBLN1 FOXO4 HLA-C IFIT1 IFITM1 IGHMBP2 ITGBL1 LAPTM4B
LGALS3BP LUM LY96 NCOA3 PDGFD PEG10 RBP1 SELENOP SFTPB SMPDL3A SOX4 STXBP1 THBS2 TM4SF1 TNFSF10 TSC22D1

Decreased expression (42):
ACTC1, ADGRG6, BIRC2, CAPN6, CDC42EP3, CENPU, CPM, CSRP1, CSTA, CTPS1, DES, DLD, DNAJC9, DNM1L, DTL, E2F2, EMX2, ENO1, EZH2, FEN1, FGFR2, GINS1, GLIPR1, HELLS, HSPD1,
KRT81, LDHB, LRRC59, LTF, MAP7, MCM2, NEFL, NIBAN1, POLE2, PSCA, RRM2, RUBCNL, S100P, SLN, TPM1, TYMS, ZWINT
